Gene set: vesicular stomatitis virus (VSV)_mouse_brain_GDS4842_microbe:125
Species: Mus musculus
Database: Enrichr library Microbe Perturbations from GEO
Study: GDS4842
Set type: genes differentially expressed after infection
Resource: http://www.ncbi.nlm.nih.gov/geo/

Up-regulated or higher (326):
1200015M12Rik Zfas1 Kifbp Rtraf 3930401B19Rik Stum 9630041G16Rik Abhd3 Actb Actr3 Adgrb3 ADSS Amph Ankrd46 Ap2m1 Ap4s1 Apod Aqp4 Arl1 Arpc2 Arrdc3 Atp6ap2 Atp6v1c1 AW112010 Fgf12
B2m Bhlhe40 Bst2 C1qa C1qb C4b Calm2 Capza2 Ccl12 Ccl5 Ccn3 Ccni Cd52 Cd9 Cdc50a Cdh2 Cdkn1a Cetn3 Chst11 Cldn11 Cmpk2 Cnbp Cnn3 Cox6c Csf1r
Cstb Cstf2t Ctsl Ctss Ctsz Cxcl10 Snhg14 Dbp Ddx3y Ddx5 Dock9 Dstn Dync1i2 Dynlt3 Dzank1 E430024C06RIK Eef1a1 Eef1b2 Eif1b Eif3e Eif3i Eif4a2 Emc2 Enpp2 Epas1
Ero1a Fam168b Fam171b Fau Fbxw11 Fcer1g G530011O06Rik Gad1 Gadd45g Gapdh Gbp10 Gbp2 Gbp3 Gbp6 Gbp7 Gdf10 Gja1 Gjb6 Glud1 Glul Gm10268 Gm10335 Gm11847 Gm12191 Gm12508
Gm14326 Gm16409 Gm19439 Gm2137 Iqschfp Gm2710 Gm5805 Gm6402 Gng10 Gng13 Gns Gpbp1 Grn Grsf1 Gsk3a Gsta4 Gvin1 Gzma Gzmb H2-D1 H2-K1 H2-Q7 H2-T23 H3f3b Hars1
Hexb Hmgb1 Hmgcs1 Hmgn2-ps1 Hnrnpa0 Hprt1 Htra1 Id4 Ifi205 Ifi27 Ifi27l2a Ifi35 Ifi44 Ifi47 Ifih1 Ifit1 Ifit2 Ifit3 Ifitm3 Ifrd1 Igtp Iigp1 Il33 Irf1 Irf7
Irf9 Irgm1 Irgm2 Isg15 Itfg1 Itprid2 Kctd12 Klf9 Klhl2 Lcn2 Lgals3bp Lilrb4a LOC100044627 LOC100503055 Lrp11 Lrrc58 Lxn Ly6c1 Ly6a Ly86 Malat1 Mat2a Mbp Mertk Mgp
Micu3 Ifi211 Mndal Mpc1 Mpeg1 Mrfap1 Mrpl39 Ms4a4c Mt1 Mt2 Naca Nae1 Ndrg3 Ndufa2 Ndufs1 Ndufs2 Nfkbia Nkiras1 Nptn Nptx1 Nr1d2 Oas1a Oasl2 Odc1 Pabpc1
Pagr1a Pam16 Parp12 Parp9 Pcbp1 Pcdh8 Pcna Pde10a Pgrmc1 Phf11d Pkia Plac8 Pnp Prnp Psmb10 Psmb8 Psmb9 Psme1 Psme2 Ptp4a2 Rab5a Rab6a Rad21 Ramac Rap1gap2
Rbbp7 Rbm3 Rhob Rnaset2a Rpl11 Rpl13a Rpl14 Rpl14-ps1 Rpl17-ps10 Rpl18 Rpl18a Rpl22 Rpl23 Rpl24 Rpl26 Rpl27 Rpl27a Rpl31-ps17 Rpl35 Rpl35a Rpl36 Rpl36a Rpl36al Rpl37a Rpl4
Rpl6 Rplp2 Rps12 Rps13 Rps14 Rps15 Rps16-ps2 Rps18 Rps20 Rps21 Rps26 Rps27a Rps27rt Rps28 Rps3a1 Rps5 Rps6-ps4 Rps7 Rps8 Rps9 Rsad2 Rtp4 Samd9l Scamp1 Scg5
Sdc4 Septin4 Serinc1 Serping1 Sf3b6 Sgk1 Shisa5 Slc2a1 Slc30a9 Slc4a10 Slfn4 Smim14 Snap25 Snap47 Snrnp40 Socs3 Sowaha Sparc Srgn Srp14 Srp54a Srp9 Srsf5 Srsf7 Ssr3
Stat1 Sucla2 Sult1a1 Sumo1 Sumo2 Tapbp Tcp1 Tef Tgm2 Tgtp1 Timp3 Tkt Tmem158 Tmsb4x Trim23 Trim30a Trnp1 Tsc22d3 Tusc3 Uba52 Ube2d2a Usp18 Vbp1 Vim Xaf1
Ywhae

Down-regulated or lower (274):
Gm8894, Ndufs5, Cldn5, Bex3, Slco1c1, Stmn4, Nbea, Atp5f1e, Dynll1, Sgtb, Pabpn1, Camk2n1, Coro2b, Pdhb, Fos, Calr, Ociad1, Bbln, Cntn1, Grcc10, Tmed9, Coa5, Atp2b1, Nrgn, Dnajb2,
A830039N20Rik, Tppp, Atp5pf, Ndufa13, Glrb, Arc, Naa38, Ndufs8, Atp5mk, Zbtb18, Atp5mj, Armcx2, Acbd5, Uqcrb, Fam107a, Tmem14a, Nuak1, Prl, Golga7, Prkcb, Gng4, S100b, Vdac3, GM19420, Shc3,
Lamtor3, Ppp1cc, Gm3892, Gm6788, AI593442, Btbd1, Tmcc2, Ldhb, Nrsn1, Pgam1, Fbxw7, Hbb-b1, Lamp5, Tspyl4, Tcl1b3, Tma7, Ndrg2, Pea15a, Kifap3, Fez1, Dip2a, Ndufa11, Arpc3, Tmem126a, Cops9,
Zranb2, Hspa4, Pfn2, Fat1, Nme1, Ctnnd2, Nrcam, Bex2, Prickle2, Cfl1, Nsfl1c, Arl2bp, Atp5f1d, Lamp1, Chgb, Cox6b1, Gm16374, Mien1, Oxsr1, Sorl1, Set, Cnih1, Pcp4l1, Ndufb10, Pin1,
Ndufa12, Prkar1b, Map1lc3a, LOC100503721, Sez6l2, Cep19, Ly6h, Hba-a2, Cck, Tafa1, Scg2, Ddb1, Hspa4l, Fam81a, Gstm5, Chchd10, Sv2a, Nefl, Ca2, Atp1b1, Gh, Pcp4, Plpp3, Bex1, Dctn1,
Nsg2, Cadm4, Uqcrh, Myl6, Neurod1, Stmn3, Hacd3, Serpine2, Rims1, Ndufa1, Mal, Sox2, Cyc1, Pkm, GM19558, Morf4l1, Arl3, Pla2g7, Mrpl20, Vgf, Ampd2, Olig1, Rasa2, Atp6v1f, Ndufa3,
Gm10221, Cga, Uqcr10, Itm2a, Camkk2, Erdr1x, Fat3, Hspa8, Gm12481, Rtn1, Snx3, Tmem147, Atp5mf, Dennd11, Rplp1, R3hdm1, Plcxd3, Nr4a1, Ngef, Ntsr2, Ndufb7, Psenen, Clasrp, Lamtor1, Acot7,
Cox7a2, Cmtm5, Zic1, Plp1, Trim32, Vcp, Amd1, Vti1b, Smim13, Ctnna2, Ccdc32, Vxn, Atp1a2, Tmem256, S100a5, Gng11, Atp6v0c, Adgrl1, Pomc, 5031426D15Rik, Cycs, Nudt3, Bcas1, Nop10, Ppp1r11,
Ugt8a, Cplx2, Cbx6, Nrn1, Rheb, Grm3, Cadps2, Crh, Atp5me, Fabp7, Plcxd2, Srrm2, Basp1, Cox8a, Emc10, Dynll2, Polr2l, Neurod6, Ndufb11, Slc24a3, Morf4l2, Tceal9, Nefm, Gps1, Egr1,
Diras2, Fkbp2, Smyd2, Ccl27al, Mid1ip1, Psmd14, Tspan13, Chchd2, Kcnj10, Bud31, Glrx5, Uqcr11, B830032F12, Prdx2, Fnta, Pcnp, Uqcrq, Pgk1, Cct7, 9630010G10Rik, Ppia, Smim48, GM20253, Ckb, Chst1,
Ndufc1, Sash1, Dusp1, Dvl1, Tuba1a, Morf4l1-ps1, Rtn4, Apoe, Smdt1, Atp5mc3, Dusp6, B230337E12Rik, Rabac1, Sst, Gda, Rab3a, Pik3cd, Sos2, Elovl5, Pip4p2, Osbpl1a, Eeig2, Cmas, Rps11
